# NUBP1

Organism: Homo sapiens
Source: CM4AI KOLF21J CRISPRi Gene Perturbation Atlas, Harmonizome

Up-regulated genes (445):
AADAT, ABCA3, ABHD13, ACOT13, ACSM3, ADCYAP1R1, ADH6, ADK, ADORA2B, ADPRM, AFAP1, AIFM3, ALKBH1, AMMECR1L, AMY2B, ANGEL2, AP1S2, AP5Z1, APBA1, APBB1, AQP11, ARFGEF2, ARHGAP45, ARHGEF1, ARL11,
ARMC3, ARVCF, ASB8, ASIC4, ASPSCR1, ATG2A, ATP10D, ATP2A1, ATP7B, AXIN2, BEND6, BNIP1, BOC, BTN3A1, BUB1B-PAK6, C1orf159, C1QL1, C3orf49, C3orf70, C4orf46, C4orf51, C5AR1, CADM4, CARHSP1, CC2D1B,
CCDC191, CCDC57, CCDC74A, CCL26, CCNL1, CCT6B, CDH15, CDH17, CDH4, CEP41, CERS1, CFAP58, CHAC2, CKLF, CKMT2, CLDN20, CLPX, CNTROB, COL13A1, COLGALT2, CPSF3, CSGALNACT1, CSGALNACT2, CTNS, CTU2,
CYP11A1, DAP3, DAPK2, DDIT3, DEF6, DENND5B, DIP2A, DLGAP3, DMPK, DNAH9, DNAJB2, DOCK1, DPEP1, DPH6, DPM2, DTX4, DUSP3, DYDC2, ECT2L, EDDM13, EEF1AKMT4, EIF3C, ELL, ELOVL6, EOLA1,
ERBB4, ERCC5, ERG, ERI2, ESYT2, EXOSC6, FAAP24, FAM124B, FASTKD5, FBXO31, FEN1, FER1L5, FGD3, FGFRL1, FHIP2A, FKBP2, FLCN, FNDC5, FOXB1, FOXN3, FREM3, G6PD, GABRA3, GAS2, GAS6,
GCNA, GDAP1L1, GFER, GGT1, GIT1, GLIS3, GNPTG, GOLGA6L9, GPC1, GPC2, GPR27, GPSM1, GTF3C5, GUCY1B1, H1-1, H1-4, H2AC21, H2BC5, H4C11, HAAO, HARS2, HCN4, HERC3, HIGD1B, HINFP,
HIPK3, HLA-F, HOMER3, HOMEZ, HYCC2, HYDIN, ICA1L, ICAM1, ICAM3, ICOSLG, IFI27, IFTAP, IGFBP5, IGFBP7, IL11, INSM1, INTS15, IPMK, IPPK, IQCM, ITGB1BP2, JAKMIP1, JAM2, KCNC1, KCNK13,
KCNQ1, KCNV2, KCTD18, KCTD6, KDM1B, KHDC3L, KICS2, KLC3, KLF13, KLHL6, KPTN, KRCC1, LACTB, LAMB1, LFNG, LIN7B, LINS1, LRRC37A, LRRC7, LRRTM3, MAP3K11, MAP4K1, MAP4K2, MBOAT1, MBTPS2,
MDFIC, MEDAG, METTL25B, MGAT4C, MICALL1, MINDY1, MITF, MLANA, MMACHC, MMP14, MORN1, MPP3, MPZ, MPZL3, MRAP2, MRM1, MSS51, MTMR4, MYO18B, MYO3B, N4BP3, NAIF1, NAPA, NARS2, NBPF8,
NCR1, NCR3LG1, NEDD9, NEK11, NHLH1, NKAIN4, NKD1, NME9, NMNAT1, NODAL, NOL4, NOTCH4, NR1D1, NRN1L, NRSN2, NSUN4, NXNL2, OSGIN2, PALS1, PAN2, PAPLN, PARM1, PATL2, PC, PCDH12,
PCNX3, PDE1B, PDGFB, PDZD7, PF4, PFKFB2, PHC3, PHF19, PHYHD1, PIK3AP1, PLA2G4C, PLA2R1, PLEKHG5, PLPPR5, PMEL, PNPLA6, POLR3GL, POU2F2, POU6F1, PPFIA4, PPP1R12C, PPP1R13L, PPP1R1C, PPP1R26, PPP1R9B,
PRCD, PROS1, PROSER3, PRPF18, PRR36, PRRG3, PRRT3, PRSS27, PRTFDC1, PSD4, PTCH2, PTK2B, PYDC1, RAB3A, RAB4B, RAD51C, RAD9A, RASSF4, RBAK, RCOR2, RDM1, RELL2, RFX2, RHNO1, RNF14,
RNF146, RNF152, RNF32, ROBO4, RSPO4, S1PR3, SACK1G, SARS2, SAXO6, SCN11A, SCRN3, SDSL, SEC14L5, SEMA4G, SEPTIN8, SFN, SGF29, SGSM2, SH3BGR, SHISAL2B, SIRT4, SLC10A1, SLC15A2, SLC19A2, SLC25A36,
SLC2A8, SLC30A8, SLC35F5, SLC41A3, SLC7A14, SLC8A2, SLFNL1, SMARCD3, SMIM17, SMTN, SMYD5, SOX2, SP8, SPDYE1, SPDYE17, SPDYE21, SPIB, SPMIP6, SPNS1, SPTLC3, SPTSSB, SRP54, SRRM5, SSH3, SSPN,
ST8SIA1, STARD8, STC1, SUSD1, SYN1, SYT3, TADA2B, TAFA4, TATDN2, TATDN3, TCF19, TDRKH, TGFBR1, THAP8, THEMIS2, TIGD5, TIMM10B, TIMM22, TLE2, TLE3, TLNRD1, TMCO6, TMED1, TMEM102, TMEM120A,
TMEM74B, TMPRSS6, TMT1A, TMUB1, TOB1, TOM1L2, TOR1B, TPGS1, TPO, TPRN, TRAFD1, TREH, TRHDE, TRIM32, TRIM52, TRIM68, TRPV1, TTC29, TUBE1, TXNL4A, UBAC1, USH1C, USP18, VCPKMT, VMA12,
VPS11, VSTM2A, WAPL, WDCP, WDR47, YIPF4, ZBBX, ZBTB12, ZBTB26, ZBTB39, ZBTB47, ZFHX3, ZFP41, ZGPAT, ZIK1, ZKSCAN4, ZMYM6, ZNF134, ZNF155, ZNF19, ZNF224, ZNF234, ZNF268, ZNF337, ZNF354B,
ZNF410, ZNF416, ZNF418, ZNF429, ZNF526, ZNF540, ZNF543, ZNF569, ZNF607, ZNF669, ZNF723, ZNF764, ZNF772, ZNF773, ZNF780B, ZNF784, ZNF81, ZNF844, ZSCAN32, ZXDB
